Organism: Mus musculus
Source: Enrichr library RNAseq Automatic GEO Signatures Mouse
Set type: genes differentially expressed between conditions of a GEO RNA-seq study

Up-regulated or higher (250):
1500009L16Rik, 2200002D01Rik, 2900026A02Rik, 4930523C07Rik, 5031439G07Rik, Abtb2, Acox1, Acta2, Actn1, Adam15, Adam19, Adamts14, Adamts1, Adm, Afap1l1, Akap5, Amigo2, Apbb1, Apbb1ip, Atg13, Atg2a, Atosb, Atp11a, B430305J03Rik, B4galt5,
Blvrb, Brap, C1ra, C1s1, Cast, Castor1, Cd109, Cd14, Cd248, Cd63, Cdv3, Cercam, Cfap43, Chmp2b, Clu, Cnksr3, Cnn2, Col11a1, Cpox, Creb5, Crk, Ctla2a, Cttnbp2, Cxcl16, Cyb5r3,
Cyba, Dapk1, Depp1, Des, Dnajb4, Dnajb5, Dpysl3, Dpysl5, Dusp3, Dysf, Efnb2, Ehbp1l1, Ehhadh, Eif2s3x, Esyt1, Etv5, Fabp3, Fam110c, Fam149a, Fam171a1, Fam20c, Fam234a, Fam3c, Fam78b, Fbxo32,
Fhl2, Filip1l, Fkbp9, Frmd6, Fscn1, Fth1, Fzd5, Gaa, Gas2l1, Gcnt2, Gfod1, Gm15280, Gm2a, Gm8181, Got2, Gpm6b, Hbegf, Hivep3, Hp, Hsd17b11, Hspa12a, Hspa1a, Hspa1b, Hspa2, Htra1,
Ifitm3, Igfbp6, Igfbp7, Il1rap, Impact, Irag1, Irgm1, Itga1, Itga7, Itgb3, Itpr2, Jph2, Jund, Klhl21, Kremen1, Ldb3, Lgals1, Lmcd1, Lpcat1, Lrp11, Lrrc8c, Lrrn4cl, Macc1, Magee1, Mamdc2,
Map1lc3a, Map2k4, Mark1, Mcam, Mgll, Minpp1, Mob3a, Msrb3, Mt1, Mxd1, Mxra7, Mybpc3, Myd88, Myh1, Ndrg4, Nexn, Nfkb2, Niban2, Nkain1, Olfml2b, Osbp, Oxsr1, Pacsin3, Pakap, Pam,
Pea15a, Peli3, Pfkp, Phtf2, Pip4k2b, Pkp2, Pla2g15, Plcd1, Plpp1, Plxnd1, Pnkd, Ppp1r12b, Ppp1r3d, Prdx5, Prkg1, Prrx1, Prss23, Psmd8, Ptprn, Ptprz1, Ptrh1, Rab31, Rab3c, Rab3d, Ralgds,
Rasgrf2, Rasl11b, Rassf5, Rbm18, Rcan2, Relb, Retreg1, Rhoq, Rassf4, Rnase4, Rnasek, RP24-560O24.2, Rpl7l1, Rrad, Rras, Rtl8a, Runx1t1, Ryk, Samd4, Scara3, Schip1, Scn3b, Selp, Serpina3i, Serpine1,
Sertad2, Sh3bp4, Sh3d19, Shisa5, Shroom1, Slc18b1, Slc19a2, Slc35f5, Smoc2, Snx18, Socs5, Sorbs1, Sqor, Srp14, Steap4, Stmn4, Sun2, Svil, Syn1, Sytl2, Tcaf1, Tcim, Tdrkh, Tex2, Tgfb1i1,
Tgfbi, Thy1, Timp2, Tmem119, Tnc, Tnfaip3, Tnfrsf12a, Tnik, Tpm2, Trim47, Trim63, Tuba1a, Tubb2b, Twist1, Uchl1, Vamp5, Vcl, Vgll3, Vim, Vmn1r-ps128, Vnn1, Wdr1, Wipi1, Zfp972, Zswim4

Down-regulated or lower (250):
Peg3, Ermp1, Mbtd1, Jade3, Hycc2, Timeless, Nsl1, Rad51ap1, Prr11, Tmem33, Phaf1, Plekha8, Cysltr1, Srsf10, Krt23, 0610030E20Rik, Meis2, Rfx3, Fam184a, Atf1, Ccdc34, Ndc80, Zdhhc4, Usp40, Bcl7a,
Kntc1, Cdc25b, E2f8, Rbbp8, Wee1, 4930503L19Rik, Tnpo1, Smc4, Greb1l, Tm4sf5, Gm10182, Pip4p2, E2f5, Nsmaf, Bard1, Ppp4r3b, Ttc9c, Nemp1, Mtf2, Aunip, Zcwpw1, Fsd1l, Fnip1, Wnt4, Rpia,
Oip5, Resf1, Slc35a3, Ncapg2, Lgr4, Cenpw, Slc30a1, Nkap, Top2a, Timcc, Mdm4, Exo1, Rbl1, Acvr2a, Gm5931, Amer1, GM42742, Ormdl1, Pbk, Gm21092, Hmgn2, Tef, Cenpk, Efcab11, Zbtb26,
Ube2w, Dtl, Zim1, Pttg1, Cfl2, Nudcd2, Tbc1d31, Necab3, Tmem138, Il6ra, Taf15, Gm15387, Fastkd1, Slf2, Spidr, Rrm2, Orc2, Six4, Socs3, Sinhcaf, Kcnab1, Eif4enif1, Mcm8, Gsta3, Slc39a10,
Pik3cb, Fxr1, Lcor, Cit, Espl1, Rif1, Mapk6, Suv39h2, Mgme1, Traf6, Tpk1, Kras, Zranb3, Lrrc4, BC052040, Peg10, Rad54b, Mylk3, Vxn, Ube2c, H2ax, Cmah, Atad5, Alad, Ska2,
Cpeb2, Suz12, Gm8203, Lin9, Eif4a1, Cldnd1, Cldn12, Rell1, Bub1, Ttc39c, Ppp3cb, Ccp110, Enkd1, Zbtb39, Akirin1, Lcorl, Brwd3, Scmh1, Hjurp, Mtx2, Tipin, Gxylt1, Tspan32, Gk5, Oxnad1,
Setd3, Cenpa, Nr1d2, Chd5, Fzd4, Lct, Qsox2, Kpna1, Pgam5, Cmss1, Samtor, Sgo1, Uhmk1, Kif18a, Epas1, Zbtb35, Prxl2a, Tmem209, Mtbp, Chd3, Ppip5k2, Zfp617, Brca1, Cdca2, Blm,
Ncapg, Ttk, Plk4, Usp29, Clock, Zfp961, Pclaf, Trim59, Hmgb3, Arl4c, Psat1, Pask, Ska1, D030056L22Rik, Fbxo5, Ddc, Psmc3ip, Chml, Arhgap12, Aspm, Ano1, Fbxo48, Gja1, Fut2, Gins3,
Plxnb1, Cdk1, Zfp101, Lonrf1, Kdm6a, Zbtb18, Nek3, Tomm70a, Kpna2, Sowahc, Kif23, Sec61a2, Per3, Spc24, Gmcl1, Lats1, Atf4, Patl1, Arl6ip6, Wdr37, Tyms, Ddah1, Tnfsf13, Zbtb8b, Cdk5rap2,
Cpne8, Tmx1, Col4a6, Wdr82, Pbx3, Cep295, Tmx3, Tmpo, Cnot6, Dcp2, Slc35g1, Hnrnph3, Skp2, Ppfibp2, Ift88, Gabpb2, Fbxo45, Ccdc18, Rc3h2, Zdhhc21, Slc1a3, Eri2, Atad1, Amhr2, Kbtbd2

Set: Epas1 Knockdown Sirna Endothelial GSE62974 1
Study: GSE62974
